# Usages Slow Rates Flp-In-293 GSE141375 2

Organism: Homo sapiens
Source: Enrichr library RNAseq Automatic GEO Signatures Human
Set type: genes differentially expressed between conditions of a GEO RNA-seq study

Up-regulated or higher (250):
AHCYL1, AK2, AMD1, ANP32B, APRT, ARGLU1, ARPC4, ATP1B3, ATP5MC3, ATP5MG, ATP5PB, ATP6V1C2, BAIAP3, BCLAF1, BEX1, BRD2, BRD7, C11orf96, CACYBP, CALM3, CCDC181, CCT4, CDV3, CFL1, CHORDC1,
CIMIP2A, CLIC2, CLPTM1L, CMSS1, CMTM7, COX20, COX7B, COXFA4, CWC15, CWF19L2, CYCS, DKC1, DNAJC8, DYNC1LI1, DYNLL2, EBNA1BP2, ECPAS, EFNB2, EI24, EIF1, EIF1AX, EIF2B2, EIF5B, EMC3-AS1, EWSR1,
FAM120C, FAM133B, FOXC1, FRG1, FTSJ1, FUNDC2, FUS, FZD8, G3BP2, GATAD2A, GGCX, GINS2, H3-3A, H3-3B, HDAC2, HDDC2, HEXIM1, HHIP, HMGB1, HMGB1P5, HMGN5, HNRNPA0, HNRNPD, HNRNPDL, HNRNPK,
HSP90AA1, HSP90AB1, HSPA1B, HSPA5, HSPH1, ID2, IDH3A, IER5, ILF3, ING1, IRS2, JAM3, JTB, KCNK15, KCTD12, KHSRP, LAMP1, LDHA, LETM1, LRPAP1, LTV1, LUC7L3, LYAR, MAFB, MAGED1,
MARCKS, MED28, MMACHC, MORF4L1, MRPL11, MRPL3, MRPS18C, MSL2, MSX1, MT-CO3, MT-ND1, MT-ND2, MT-ND3, MT-ND4L, NDUFC2, NEFL, NGRN, NKTR, NME1, NOP58, NPM1, NSA2, NSUN5P2, NUCLEOLIN, NUP93,
NUTF2, ODC1, PA2G4, PABPC4, PBDC1, PCDH9, PDHA1, PHB1, PNISR, POLE3, POLR1F, POLR2E, POLR2F, POMP, POMT2, POU4F1, PPIA, PPIF, PRKAR2A, PRMT1, PSMA4, PSMA7, PSMB1, PSMD1, PSMD2,
PSMD7, PTBP1, PTBP3, PTGDR2, PTMA, PTP4A1, PTP4A2, RAC1, RAN, RBM12, RBM25, RBM26, RBM8A, RIOK1, RNASEH2C, RNF126, RNF145, RNF7, RP11-345J4.5, RP11-603J24.9, RPF1, RPL13, RPL13A, RPL14, RPL21,
RPL22L1, RPL27A, RPL31, RPL32, RPL35A, RPL36, RPL37A, RPS23, RPS27A, RPS3, RPS4X, RPSA, RTRAF, RWDD1, SAP18, SBF1, SERBP1, SET, SFPQ, SLC16A1, SNRNP27, SNRPB2, SNRPG, SNU13, SREK1,
SREK1IP1, SRP72, SRPRB, SRRM1, SRSF11, SRSF2, SRSF3, SRSF6, SRSF7, STRIP1, STT3A, SUGT1, SUMO2, SUMO3, SUPT4H1, TCF25, TCP1, TFDP1, TFDP2, THRAP3, TIMM13, TOMM22, TOP1, TRA2B, TRAPPC2L,
TRAPPC4, TRMT112, TSPAN6, TUBA1C, TUBB, TXN, UBA52, UBAC1, UBE2D3, UBE2I, UCHL3, UCK2, UGCG, WDR43, WDR5, WDR77, YIPF2, YKT6, YWHAB, YWHAQ, ZC3H15, ZDHHC3, ZFP36L1, ZNF503, ZNF561

Down-regulated or lower (250):
EPHA7, ATAD2, ITPR2, GSE1, HMGA2, BASP1, NIPSNAP1, ANKRD26, SPINT2, VPS13A, CEP350, CEP55, ZNF644, UBA2, GPM6B, TNKS, FSAF1, NRP1, ROBO1, GARRE1, C6orf62, TEAD1, RBM23, MYO6, MORF4L2,
SLC35E2B, KIF20B, LARS1, PALLD, SUPT16H, MAST4, CCDC14, ATF4, PPP1R10, EEA1, GOLGA5, CFL2, ZNF226, SKAP2, BRCA2, PMAIP1, AIFM1, MYEF2, ARID5B, OCLN, E2F3, TES, LONRF2, GATA3, UACA,
NF1, DSC3, APC, EIF4B, TMTC1, FAM184A, LAMB1, DEPDC1, SMARCA2, ERCC4, ACTR6, KIF14, RB1, HELZ, ARFGEF3, ATAD5, AFF3, ZNF711, TENM3, KMT2A, ZNF608, EXOC6, BRD3, HMMR, PBX3,
LRRC37A4P, DOP1A, ACSL4, CENPQ, SYNE2, ATXN2, CRK, PCNT, MTUS1, ZC3H13, NFIA, AGPAT5, UBR4, ZKSCAN1, MACF1, ESCO2, SHTN1, LSM14A, BUB1B, RECQL, RPL17, PKM, EIF4G3, APEX1, XPOT,
DSG2, PTPN13, ARHGAP5, EXO1, NUP155, CASP3, NFIC, OPTN, E2F7, EPM2AIP1, CASP8AP2, ZNF829, SETX, SLC38A1, NFIB, SLF2, SQSTM1, KIF1A, CPLANE1, ZMYND8, CELF2, RAI14, TRMT1L, CEP192, CCDC18,
PCM1, ACAA2, ZNF536, TFAP2A, UBE2H, CSRP2, FAT3, BRCA1, SATB1, SMAD9, AGGF1, PRIM1, LYST, NEDD4L, HSPA4L, RAB3IP, PAPSS2, DYNC1H1, UBE2V2, OFD1, H1-2, SPDL1, ZC3H11A, LAMC1, VPS13C,
NIBAN1, SLC12A2, MNS1, TIMP3, AHI1, ATXN1, THRB, BHLHE41, SACK1A, CREM, VCAN, RTKN2, ZNF146, ZNF181, TBC1D15, NCAM1, RP11-641D5.1, DTNA, KRABD5, MED13, FAM111B, IQGAP2, PTPRD, MYSM1, STRN3,
RXYLT1, OSBPL8, KIF4A, BCL11A, ICE1, NSD1, RALGAPA1, PHIP, PRKDC, CCDC144BP, LIFR, CREB5, FLT1, RFC3, BACH2, CAV1, ONECUT2, CKAP2, GPATCH1, MET, SERTAD4, LEMD3, DDX50, LMCD1, MSRB3,
LIMA1, PPP1R9A, TCF4, VCL, GLO1, HAUS6, BRIP1, CPSF2, ADD3, RIMOC1, LMNA, POLR2A, CDH2, GAS2L3, AP000769.1, PRR14L, PYGL, ZNF585A, CPE, KIF18A, RAD50, CHD8, TRIP11, MID1, ASPM,
SLFN5, ERICH1, KIF21A, KIFBP, MKI67, HECTD1, SKIC3, HOXA13, CLIP1, TRMT13, TMEM191C, TNRC6B, MTRNR2L8, NCOA7, CFAP97, TAOK1, DST, NRXN3, ZCCHC2, MTRNR2L12, ANKLE2, IBTK, VIM, H1-4, SMCHD1

Study: GSE141375
